Gene list: MCL1
Species: Homo sapiens
Database: Harmonizome dataset CM4AI KOLF21J CRISPRi Gene Perturbation Atlas
Description: myeloid cell leukemia 1. This gene encodes an anti-apoptotic protein, which is a member of the Bcl-2 family. Alternative splicing results in multiple transcript variants. The longest gene product (isoform 1) enhances cell survival by inhibiting apoptosis while the alternatively spliced shorter gene products (isoform 2 and isoform 3) promote apoptosis and are death-inducing. [provided by RefSeq, Oct 2010] (NCBI Entrez Gene Database, 4170)
Set type: gene perturbation
Association: gene-gene perturbation associations by differential expression of gene A following perturbation of gene B
Measurement: gene expression by RNA-seq

Increased expression (200):
SRSF9, SCN2A, TMEM176A, DCAF4L1, BTLA, CYB561D1, HGF, UPB1, ERN2, TRPC6, BCS1L, ZNF207, LIPH, GJA9, PAPLN, HMGCLL1, COL20A1, MVK, TNFRSF13C, RNF212, SLC5A9, PROKR2, SLC26A4, GSTM2, FRMD1,
CCDC142, RGPD8, COPG1, SYCE3, LONRF2, BRICD5, SLC43A2, CRYGS, HYPK, MYO1A, TP53TG5, CACNB1, FAM194C, CACNA1I, TNFAIP8L2-SCNM1, GDNF, HECTD2, FBXO4, FMN1, RGL4, BAAT, HERPUD1, ABCG4, BORA, ZNF582,
SPMIP11, GGTA1, MISP3, SELE, HAO2, UCMA, CADM3, MYZAP, COMMD3, RPL24, MASP2, TSPOAP1, SMIM41, IFT70A, CFAP97D2, H2BC8, INSYN1, MUCL3, AKR1C8, ODAPH, GARIN2, H3-3B, H2BC9, ASB6, ASB2,
C15orf62, BIK, CLDN5, LTBP3, C5orf58, TFPI, TNFSF13B, PTPRQ, OAS2, LOC390937, TAS2R5, CD48, CD79B, AIMP1, SOAT1, FAM133A, HAL, ABHD15, TCF24, ESR1, S1PR5, TMEM235, NR1I3, WEE2, RPH3A,
CLIC2, NPFFR1, HUS1B, PSKH2, HSD17B1, GABRR3, GLG1, BAHCC1, EVPLL, P2RY12, IFITM5, ACVR1, CYP2A6, CLIC5, ERICH5, GABRB1, CDC20B, PRKCSH, C6orf163, S100A14, BTNL8, PXMP2, ARR3, SYNPO, CCL15,
RRH, MYLK3, TRMT112, GPR150, POU4F1, SPRYD7, KCNA1, MEIS1, AHRR, DKK1, TTC22, THRA, IBSP, SSC5D, GRIN3A, TTC16, TEX11, EPHA8, CLEC9A, AGAP2, RPGRIP1, ATP10B, ADGRD1, SLC36A3, ABCA4,
POU5F2, MSANTD1, PADI4, PADI1, SDSL, NELL1, AGBL4, SYTL5, TRAM1L1, TOMM40L, ANGPTL7, FLNB, HES2, ZNF804A, UGGT1, PANO1, LEP, SNAI2, GRM6, DSPP, CD38, UROD, CLCA1, FGF16, FSTL1,
TDRD12, INSC, PDCL3, NACA2, ACOX2, FNDC8, GLYATL3, RBFA, RHPN1, CFAP36, COL11A2, SMYD2, BRDT, CBFA2T3, AQP10, USP17L2, SLITRK3, PAQR6, POU3F4, ACKR2, NTSR1, B4GALT3, GPATCH2, APEX2, ACBD3

Decreased expression (126):
AFMID, AP4S1, C1orf115, LACC1, BLOC1S4, ADCK2, ZNF200, NUAK1, MEGF6, CARD10, ZNF746, MLLT10, SDHAF1, RETSAT, ZNF668, CYB561D2, TNNT2, IGF2BP3, UBE2Z, RET, WASF2, NEU3, MED16, EML3, TCL1A,
RCCD1, CACNA1H, DUSP11, WDTC1, LAMC1, TMEM14A, LYRM4, FSIP1, AKNA, CWF19L2, FAM185A, PHF11, OTOG, SLC7A10, EIPR1, BORCS8, RETREG1, NEMP2, PIERCE1, H3C11, SNORC, BHLHE41, CLOCK, SYT14, ZDHHC18,
FOXD3, SYNJ1, NPHP1, ZNF578, RNF212B, CBFB, RASAL1, MYT1, FOXI3, RBM41, ADPRM, CD320, KRABD3, ITGA3, RNF122, MAPK4, SHISA9, HTR1F, ITSN1, NEGR1, INHA, NODAL, VPS52, KIF9, KLRB1,
PLXNC1, COPS7B, HERC5, PIDD1, DCPS, LYAR, LPCAT1, TAGLN, ADAM15, TSPAN13, TSPAN17, SPAST, HSPA4L, CALCOCO1, IDI1, TMEM37, USP18, ZNF513, PHKB, RGS19, CTCFL, ZNF487, DCTPP1, SH3GL3, LYPLA1,
SPON1, FNDC3B, TCEAL7, TCEAL8, ATP1A2, DPYSL5, CHD1L, BMP6, LRSAM1, MSRB1, CTDSP1, ZNF391, ARHGAP26, OR3A2, CLK1, ZNF473, DHRS7B, TRIM21, PAQR5, FITM2, APCDD1L, MGAT2, TMX4, GSTO2, WARS2,
GTPBP4
